Organism: Homo sapiens
Source: Harmonizome dataset LINCS L1000 CMAP CRISPR Knockout Consensus Signatures
Set type: gene perturbation
Association: gene-gene associations by differential expression of gene A following perturbation of gene B
Measurement: gene expression by L1000 assay

Increased expression (249):
MAP7 WDR7 FIS1 TOX3 HMGCS2 TPSAB1 MSMB BASP1 TGM2 PCK1 SLC26A2 MICAL2 ALDH1A1 AZGP1 MYO1D TFF1 SLC44A4 PLA2G7 CDC20 MUC5B GREM1 IL18 MAP3K5 EHF IRS2
TFF3 GNA11 JCHAIN SIK1 ACP5 ADAMDEC1 CPA3 HLA-DQA1 PPP3CA CD40 COG7 CXCL9 PID1 VPS4B CEACAM5 NFATC3 CRYM AGTR1 TCF4 KLF5 CD52 SORBS2 TARP NUAK1 CTBP2
TFR2 MYH11 ZKSCAN1 PDE2A APLP2 NARS1 CEACAM6 SCGB1D2 AQP1 CYP51A1 DEGS1 CXCL10 EFHD2 ATP8B1 CCL19 IDO1 AMIGO2 IRF6 SH3BGRL SLC26A3 PRKCZ SLC27A2 SLC39A8 PHACTR2 ADH1B
MMP9 PLA2G2A NTRK2 WASL TIMP3 PRG2 ARL4A CXCL13 AREG SCGB2A1 ARID1A SLC38A1 TSC22D1 ORC1 EXPH5 PER2 WWP2 SLC30A1 CREB3L2 TMPRSS2 MUC2 CLDN4 PLPP3 FABP4 CLCA4
COL4A3 PRTN3 KCND3 PTK2B ZCCHC2 CLIC2 ZBTB7A WFDC1 PGAP4 RCAN2 TRRAP GSTA1 CHGB AHSP SOCS2 KRT7 KLHDC10 LBH KIF5B CWH43 SPRED2 CDS1 CHST1 HBD TXNL1
NKX3-1 CD177 PIP NDNF EIF2AK2 AKAP9 ADIRF RTN1 CHGA FTH1 CXCL11 SCGB2A2 TAGLN SKAP2 RAPSN CLU MS4A12 AGR2 AKAP8 SLC7A5 FOXA1 SMURF1 APOD C1QA MLPH
NUP50 CA4 TBX3 GCLC AQP8 NPIPB3 MED22 UGT2B17 LXN SPOCK2 ENPP2 G3BP2 ZG16 MAF HIRA KLK2 CCR2 GCG NEFH DNAJC12 EML3 S100P NOTCH1 SLC39A6 RAP2A
DNASE1L3 CDH1 PXDC1 RNASE1 NEK2 MINPP1 RBM47 NSF RND3 EHD3 UGT2B4 IL7R TENT5C TM9SF3 SLCO4A1 SNAI2 FGFR3 MAZ FASN RNF6 CHKB PLEK2 KLK3 ATP5MF ZBTB16
XK IDH1 DPYSL3 MFHAS1 NNMT ZNHIT1 GZMA CEACAM7 IQCE ARNT2 PALLD ADNP2 CD38 NEAT1 VARS1 EFR3A KDR HOPX CYP27B1 PON3 SOD2 BRD4 OSBPL10 INAVA RALGPS2
PIGR TTC39A HCRT MMP12 PTP4A2 MCF2L ADCY2 CHD8 TGOLN2 DNM1 SYNE1 AKR1B1 TMEM158 NAA15 SYT1 KRAS PIK3CA LITAF MEPCE MRTFB VPS35L UXT PAPSS2 STEAP3

Decreased expression (250):
SSBP2, S100A7, MAL, PI3, POSTN, CFI, NREP, HS2ST1, TMEM45A, MT2A, GLDC, OLFML3, PLS3, ARID4A, RNASET2, SERPINB2, ALDH1A3, LOX, DKK1, CX3CR1, PNMA2, G0S2, DHRS2, DEFB1, CXCL8,
DOK5, F2RL1, MGP, OXA1L, CDH6, MOXD1, BCAT1, AKR1B10, S100A9, PLBD1, PELI2, EFEMP1, LYZ, SRPX2, NIBAN1, CEMIP, AK4, MT1HL1, S100B, MEN1, PFKFB3, LMO2, TUBB2B, PRKD1, HERC5,
DMD, UBE2E3, ALOX5, CRABP2, COL9A3, CDH2, IFI44, MYBPC1, OPHN1, ME2, LY6D, MYO1C, PITX3, H2AC6, NHS, WFDC2, PLOD2, HAMP, COL1A2, MT1H, PLCB1, TIMM22, CSTA, MT1X, MNAT1,
LYPD1, APOBEC3A, LGALS13, FZD6, ITM2A, HOMER1, ANXA5, PXDN, ELOVL2, ERAP2, UCHL1, LAMA4, SPRR2B, ARHGAP32, MMD, TREM1, GNG5, EIF2S2, CHEK2, SH3GLB1, CRISPLD2, SELL, CASP4, CCL20, COQ8A,
TSPAN3, STC1, MX2, CNTN1, CHI3L2, COL5A1, VNN2, ADGRL2, SMAGP, LGALS3, ANXA2P2, VCAN, FABP7, AFP, PSMD10, GATM, IFITM2, SNHG32, SLC35G2, ANK2, RGS4, IFIT1, WNT5A, FUT8, JPT1,
IL1RAP, EFEMP2, SERPINB4, POGLUT2, SET, PGAM1, TGFB3, PTGER3, MATN2, REEP5, CNBP, MACIR, EVI2A, RBKS, MT1G, NSG1, TACSTD2, TOX, PLLP, WIF1, IL6ST, HACD1, VDAC2, RRAS2, RUBCNL,
RAMP1, OXTR, PIGP, GBP2, RPN2, YIPF5, RRS1, PAM, AHCY, LTA4H, VTCN1, EIF3K, SALL2, MDFIC, ZCCHC24, RBMS1, PRKCA, DARS1, DBN1, MAPRE1, CXCL12, NUSAP1, ICAM3, PSMA7, NMB,
RAB5IF, MARCKSL1, ARPC5, TYRP1, IFT52, PPT1, LHFPL2, LILRA2, SPATS2L, MME, ANXA3, MT1E, IFI16, SRPX, GFPT2, GAP43, SYNGR2, IFI44L, ATP5F1C, ENO2, SLC25A36, NQO1, LAMP5, TSPAN8, CALML3,
SELENOP, DNTT, TRIM22, PUF60, GAS7, ZNF232, ENO1, KCNF1, ADA, MAGEA3, CASP7, SLC12A8, CD53, PITX1, RAB23, KCNJ15, UXS1, MT1F, HSPA12A, ATP1A2, PTPN1, LAMA2, PTGS1, TRO, BNC2,
COL6A1, LAMC1, GSTM3, PLEKHB1, LY96, S100A10, SLC35E3, MXI1, HAL, AOPEP, SLPI, UBE2A, DMTF1, AGT, RGS10, BAG2, AK2, TMT1A, NINJ1, MAGEA12, IMPA2, DDX21, IFRD2, FGF1, RBM39

Set: ODF3L1
outer dense fiber of sperm tails 3 like 1 (NCBI Entrez Gene Database, 161753)
Link: https://ncbi.nlm.nih.gov/gene/161753
